ofloxacin-2340
Homo sapiens, Harmonizome dataset CMAP Signatures of Differentially Expressed Genes for Small Molecules

Set type: small molecule perturbation
Association: gene-small molecule associations by differential expression of gene following small molecule perturbation
Measurement: gene expression by microarray

Increased expression (99):
- ABAT (4-aminobutyrate aminotransferase)
- ADA (adenosine deaminase)
- ADD2 (adducin 2)
- AP4S1 (adaptor related protein complex 4 subunit sigma 1)
- APAF1 (apoptotic peptidase activating factor 1)
- APOBEC3G (apolipoprotein B mRNA editing enzyme catalytic subunit 3G)
- APOC1 (apolipoprotein C1)
- ARG1 (arginase 1)
- ARHGEF3 (Rho guanine nucleotide exchange factor 3)
- ARID3B (AT-rich interaction domain 3B)
- ATP2C1 (ATPase secretory pathway Ca2+ transporting 1)
- BAZ1B (bromodomain adjacent to zinc finger domain 1B)
- BHMT (betaine--homocysteine S-methyltransferase)
- C14orf93 (chromosome 14 open reading frame 93)
- CD82 (CD82 molecule)
- CDC14A (cell division cycle 14A)
- CHPF (chondroitin polymerizing factor)
- CHST10 (carbohydrate sulfotransferase 10)
- CNNM1 (cyclin and CBS domain divalent metal cation transport mediator 1)
- CNTN1 (contactin 1)
- CRTC1 (CREB regulated transcription coactivator 1)
- CSF1 (colony stimulating factor 1)
- CTNND1 (catenin delta 1)
- CTSV (cathepsin V)
- CUL3 (cullin 3)
- DNAJC4 (DnaJ heat shock protein family (Hsp40) member C4)
- DTX2P1-UPK3BP1-PMS2P11 (DTX2P1-UPK3BP1-PMS2P11 readthrough, transcribed pseudogene)
- E2F5 (E2F transcription factor 5)
- EDNRB (endothelin receptor type B)
- ERP44 (endoplasmic reticulum protein 44)
- EXOSC2 (exosome component 2)
- FBXW10B (F-box and WD repeat domain containing 10B)
- FGF5 (fibroblast growth factor 5)
- FGGY (FGGY carbohydrate kinase domain containing)
- FRMD1 (FERM domain containing 1)
- FXYD3 (FXYD domain containing ion transport regulator 3)
- GAD2 (glutamate decarboxylase 2)
- GOSR2 (golgi SNAP receptor complex member 2)
- GPR137 (G protein-coupled receptor 137)
- GPRIN2 (G protein regulated inducer of neurite outgrowth 2)
- GRTP1 (growth hormone regulated TBC protein 1)
- HLA-DPA1 (major histocompatibility complex, class II, DP alpha 1)
- HPR (haptoglobin-related protein)
- IL1R2 (interleukin 1 receptor type 2)
- IRF2BP1 (interferon regulatory factor 2 binding protein 1)
- KAT8 (lysine acetyltransferase 8)
- KDM4B (lysine demethylase 4B)
- KLHL25 (kelch like family member 25)
- KRT17 (keratin 17)
- LOC257152
- LOC392555 (MAGE family member C2 pseudogene)
- LOC647070
- LOXL3 (lysyl oxidase like 3)
- MEFV (MEFV innate immunity regulator, pyrin)
- MLLT10 (MLLT10 histone lysine methyltransferase DOT1L cofactor)
- MRTFA (myocardin related transcription factor A)
- NF1 (neurofibromin 1)
- NTF3 (neurotrophin 3)
- OR7E47P (olfactory receptor family 7 subfamily E member 47 pseudogene)
- PCDHGB5 (protocadherin gamma subfamily B, 5)
- PCNX2 (pecanex 2)
- PCYT1A (phosphate cytidylyltransferase 1A, choline)
- PLD1 (phospholipase D1)
- PMFBP1 (polyamine modulated factor 1 binding protein 1)
- PPARD (peroxisome proliferator activated receptor delta)
- PPP2R5C (protein phosphatase 2 regulatory subunit B'gamma)
- PRSS53 (serine protease 53)
- PSD3 (pleckstrin and Sec7 domain containing 3)
- PSKH1 (protein serine kinase H1)
- PSPH (phosphoserine phosphatase)
- RAD52 (RAD52 DNA repair protein)
- RALGDS (ral guanine nucleotide dissociation stimulator)
- RBFOX1 (RNA binding fox-1 homolog 1)
- REST (RE1 silencing transcription factor)
- RET (ret proto-oncogene)
- S100A6 (S100 calcium binding protein A6)
- SCD (stearoyl-CoA desaturase)
- SH3BP5 (SH3 domain binding protein 5)
- SLC2A9 (solute carrier family 2 member 9)
- SLC3A1 (solute carrier family 3 member 1)
- SMC4 (structural maintenance of chromosomes 4)
- SPTAN1 (spectrin alpha, non-erythrocytic 1)
- SSH3 (slingshot protein phosphatase 3)
- TAP2 (transporter 2, ATP binding cassette subfamily B member)
- TBC1D30 (TBC1 domain family member 30)
- TNFAIP6 (TNF alpha induced protein 6)
- TNFRSF13B (TNF receptor superfamily member 13B)
- TNS1 (tensin 1)
- TPMT (thiopurine S-methyltransferase)
- TRD (T cell receptor delta locus)
- TSKU (tsukushi, small leucine rich proteoglycan)
- UBE3B (ubiquitin protein ligase E3B)
- VN1R1 (vomeronasal 1 receptor 1)
- XPNPEP3 (X-prolyl aminopeptidase 3)
- ZC3H13 (zinc finger CCCH-type containing 13)
- ZFYVE16 (zinc finger FYVE-type containing 16)
- ZNF202 (zinc finger protein 202)
- ZNF354A (zinc finger protein 354A)
- ZNF783 (zinc finger protein 783)

Decreased expression (99):
- ABCA5 (ATP binding cassette subfamily A member 5)
- ACIN1 (apoptotic chromatin condensation inducer 1)
- ACTR8 (actin related protein 8)
- AGO4 (argonaute RISC component 4)
- ANKZF1 (ankyrin repeat and zinc finger peptidyl tRNA hydrolase 1)
- APBB3 (amyloid beta precursor protein binding family B member 3)
- ARB2A (ARB2 cotranscriptional regulator A)
- ARSB (arylsulfatase B)
- ATP8B2 (ATPase phospholipid transporting 8B2)
- C11orf21 (chromosome 11 open reading frame 21)
- C1orf54 (chromosome 1 open reading frame 54)
- CDA (cytidine deaminase)
- CDK3 (cyclin dependent kinase 3)
- CEL (carboxyl ester lipase)
- CGRRF1 (cell growth regulator with ring finger domain 1)
- CHMP7 (charged multivesicular body protein 7)
- CIC (capicua transcriptional repressor)
- CIRSR (corepressor of RBPJ and splicing regulator)
- CISH (cytokine inducible SH2 containing protein)
- CLCN6 (Cl-/H+ antiporter 6)
- CREB3 (cAMP responsive element binding protein 3)
- CX3CR1 (C-X3-C motif chemokine receptor 1)
- CYP17A1 (cytochrome P450 family 17 subfamily A member 1)
- CYP2R1 (cytochrome P450 family 2 subfamily R member 1)
- DGKD (diacylglycerol kinase delta)
- DHTKD1 (dehydrogenase E1 and transketolase domain containing 1)
- DHX57 (DExH-box helicase 57)
- DUSP5 (dual specificity phosphatase 5)
- EDEM2 (ER degradation enhancing alpha-mannosidase like protein 2)
- ERMAP (erythroblast membrane associated protein (Scianna blood group))
- F3 (coagulation factor III, tissue factor)
- FBXL6 (F-box and leucine rich repeat protein 6)
- FLCN (folliculin)
- FUZ (fuzzy planar cell polarity protein)
- GIPC1 (GIPC PDZ domain containing family member 1)
- GMPPB (GDP-mannose pyrophosphorylase B)
- GNL3LP1 (G protein nucleolar 3 like pseudogene 1)
- GTF3C5 (general transcription factor IIIC subunit 5)
- H2BC7 (H2B clustered histone 7)
- HYAL2 (hyaluronidase 2)
- IL4R (interleukin 4 receptor)
- ITGA2 (integrin subunit alpha 2)
- JOSD1 (Josephin domain containing 1)
- KAT2A (lysine acetyltransferase 2A)
- KCNMB3 (potassium calcium-activated channel subfamily M regulatory beta subunit 3)
- KMT5A (lysine methyltransferase 5A)
- LILRB4 (leukocyte immunoglobulin like receptor B4)
- LRFN4 (leucine rich repeat and fibronectin type III domain containing 4)
- MANBA (mannosidase beta)
- MAPK3 (mitogen-activated protein kinase 3)
- MBNL3 (muscleblind like splicing regulator 3)
- MEF2D (myocyte enhancer factor 2D)
- MFSD12 (major facilitator superfamily domain containing 12)
- MILR1 (mast cell immunoglobulin like receptor 1)
- MRPL52 (mitochondrial ribosomal protein L52)
- MTMR12 (myotubularin related protein 12)
- MYO15A (myosin XVA)
- NBEAL2 (neurobeachin like 2)
- NCF1C (neutrophil cytosolic factor 1C (pseudogene))
- NR1H2 (nuclear receptor subfamily 1 group H member 2)
- NRGN (neurogranin)
- OR7E156P (olfactory receptor family 7 subfamily E member 156 pseudogene)
- P3H1 (prolyl 3-hydroxylase 1)
- PDK1 (pyruvate dehydrogenase kinase 1)
- PGGT1B (protein geranylgeranyltransferase type I subunit beta)
- PLEKHM2 (pleckstrin homology and RUN domain containing M2)
- PLS1 (plastin 1)
- PMCH (pro-melanin concentrating hormone)
- PNMA1 (PNMA family member 1)
- POR (cytochrome p450 oxidoreductase)
- PRKX (protein kinase cAMP-dependent X-linked catalytic subunit)
- PTGES2 (prostaglandin E synthase 2)
- PTPN9 (protein tyrosine phosphatase non-receptor type 9)
- QPCT (glutaminyl-peptide cyclotransferase)
- RAB33B (RAB33B, member RAS oncogene family)
- RAD54L2 (RAD54 like 2)
- RAPGEF6 (Rap guanine nucleotide exchange factor 6)
- RBM47 (RNA binding motif protein 47)
- RETSAT (retinol saturase)
- RNASEL (ribonuclease L)
- SEMA3G (semaphorin 3G)
- SLC12A2 (solute carrier family 12 member 2)
- SLC26A6 (solute carrier family 26 member 6)
- SLFN12 (schlafen family member 12)
- SMR3A (submaxillary gland androgen regulated protein 3A)
- SSBP3 (single stranded DNA binding protein 3)
- ST3GAL1 (ST3 beta-galactoside alpha-2,3-sialyltransferase 1)
- TCEA2 (transcription elongation factor A2)
- TMEM212 (transmembrane protein 212)
- TRAPPC11 (trafficking protein particle complex subunit 11)
- TSPOAP1 (TSPO associated protein 1)
- TTPAL (alpha tocopherol transfer protein like)
- WDR91 (WD repeat domain 91)
- XRCC3 (X-ray repair cross complementing 3)
- ZBED8 (zinc finger BED-type containing 8)
- ZDHHC18 (zDHHC palmitoyltransferase 18)
- ZNF552 (zinc finger protein 552)
- ZNF629 (zinc finger protein 629)
- ZSCAN9 (zinc finger and SCAN domain containing 9)
